Organism: Homo sapiens
Source: Harmonizome dataset Carcinogenome Chemical Perturbation Carcinogenicity Signatures
Set type: small molecule perturbation
Association: gene-small molecule perturbation associations by differential expression of gene following small molecule perturbation
Measurement: gene expression by L1000 assay

Increased expression (27):
HERC6 PRR15L TAC4 NMU INPP4B RRS1 NOL3 LYN SNAP25 CYCS EGF LOC122526780 TBC1D31 IKBKE DCUN1D4 BPHL TBP ILK LCN2 AUH CASP10 CDK19 SNX7 DEPTOR MTCH2
GARRE1 PPFIA2

Decreased expression (12):
HSD17B11, CCNB2, DDX3Y, SLC7A5, ASAH1, CCNB1, WASHC4, RBM34, AZGP1, RBM15, FBXL12, NRIP1

Gene set: CRCGN008_HEPG2_24H:J10
disodium 2-({4-[ethyl(3-sulfonatobenzyl)amino]phenyl}{4-[ethyl(3-sulfonatobenzyl)iminio]-2,5-cyclohexadien-1-ylidene}methyl)-5-hydroxybenzenesulfonate 2.53 um perturbation at 24 h in HEPG2 (Carcinogenome)
